NN-Dimethylformamide-140 mg/kg in Saline-Rat-Spleen-3d
Rattus norvegicus, Enrichr library DrugMatrix

Set type: genes differentially expressed in rat or human cells and tissues after a compound
Resource: https://ntp.niehs.nih.gov/drugmatrix/

Up-regulated or higher (255):
Abhd8, Abi1, Abtb2, Acta1, Adora3, Adprs, Adra1b, Akap4, Akr1b1, Alpk3, Amy2-ps2, Anapc2, Anapc5, Angel2, Ankrd13c, Anxa1, Apoa1, Arf4, Arfgef1, Asic3, Asxl1, Atp1a3, Atp5pb, Atp5po, Atp6v1f,
B3gnt7, Baat, Banf1, Bcap31, Bpgm, Bri3, Bzw1, Bzw2, C9h2orf69, Capn15, Capn9, Ccl5, Ccl6, Ccng1, Ccni, Cd40, Cd63, Ceacam9, Cela1, Chst10, Clcn1, Clps, Cndp1, Cops4, Cox14,
Cox5a, Cpa1, Cpb1, Creb1, Crmp1, Ctrl, Cxcl10, Cxcl11, Cxcl16, Cyp1a1, Cyp1b1, Dapk1, Dbndd2, Ddx27, Dhrs1, Dohh, Dpf1, Dpm2, Dus1l, Dusp2, Dusp7, ELA2, Emb, Exoc3l4, Faap24,
Fabp4, Farsb, Fech, Fez2, Fgl2, Fkbp11, Fkbp1a, Folr1, Foxa3, Foxn3, Fth1, G0s2, Gatad2b, Ggh, Ghdc, Gldc, Glod5, Gp2, Gpha2, Gphn, Gpx3, Gsta2, Gsta3, Gzma, Hal,
Hfe, Hmga2, Hnrnpk, Hpn, Hrg, Hrk, Hsbp1, Hypk, Ibsp, Il2rb, Impact, Inhbe, Inpp5b, Iqgap3, Ivns1abp, Jagn1, Jchain, Jkamp, Jun, Katnbl1, Kcna2, Kdelr2, Klf4, Kti12, Lage3,
Laptm4b, Leng9, Lgals1, Lrba, Ltb4r, Luc7l2, Lyar, Lyz2, Mag, Map2k5, Mbd3, Mgat3, Mmp2, Mrpl32, Mrps5, Mtus1, Muc17, Myo9a, Ncoa1, Ndufb11, Nedd4, Nedd8, Nfkb1, Nlgn2, Nptxr,
Npy, Nrbp1, Nrep, Orm1, P2rx2, Pabir1, Papss1, Pcmtd2, Pcsk7, Pcyt1a, Pecr, Pfdn1, Pfdn5, Pgap6, Pggt1b, Pilrb2l2, Pip5k1c, Pkd2, Pklr, Pla2g1b, Plaat3, Pld2, Pola2, Polr2g, Polr2i,
Popdc2, Ppm1f, Ppp1cb, Ppp4r3a, Prf1, Prkci, Prpf39, Prpsap2, Prr14l, Psma2, Psma6, Psmb10, Psmd11, Ptcd3, Ptpn18, Ptpn7, Ptprc, Ptpro, Pxmp4, Rai14, Rapsn, Rarres2, Rhoc, Ripk3, Rpl10,
Rpl13a, Rpl35a, Rpl6, Rps5, Rps7-ps20, Rrp7a, S100a4, S100b, Sars1, Scn4a, Sctr, Septin1, Septin5, Serp1, Serpina3m, Serpinb9, Serpini2, Setd1a, Shmt2, Slc4a1, Slc6a18, Slc7a7, Slk, Snrpel1, Snx2,
Spcs3, Spic, Spon2, Sstr2, Stmp1, Stx1b, Suox, Sycn, Tacr1, Tarbp2, Thpol1, Tln2, Tmem141, Tnf, Tnfrsf11b, Tnfsf12, Tpm2, Trim3, Trnt1, Tsc22d3, Usp2, Vamp2, Vamp4, Vcam1, Vipr1,
Vps51, Yipf5, Zfp36l2, Zfp91, Zg16

Down-regulated or lower (345):
Eef2, Rhog, Ifrd2, Tor1aip1, Tardbp, Tmem176a, Supt16h, Npc2, Prph, Eif5, Lrwd1, Lsp1, Csde1, C1qbp, Csrp1, Rps20, Rpl23, Rps8, Prex1, Mki67, Amfr, RGD1561181, Hipk1, Mpp1, Rrm1,
Ap2m1, Ppp1r9b, Cnppd1, Vim, Ldhal1, Psma4, Rhoa, Cdc42, Hmgn1, Ldha, Cdk19, Mknk1, Etf1, Dut, Rmi1, Ndufs7, Cotl1, Micos10, Trim28, Zfp36, Cdipt, Bcas2, Prc1, Wipf1, Mrfap1,
Psmc2, Cxxc5, Adss2, Rps15, Tagln2, Tyrobp, Nup210, Sub1, Arl6ip5, Dnajc9, RT1-DMb, Use1, Hmgb2, Ube2b, Tmem50a, Ddx6, Dennd4b, Marcks, Lig1, Fcmr, Psmc4, RBMXRT, Sptlc1, Nxt1, Haus4,
Sypl1, Arl2bp, Psmb3, Taldo1, Tns1, Srrm2, Tsc22d4, Cnot10, Ythdf1, Sod1, Txnip, Ints14, Fbxo7, Qki, Tubb5, Xpo7, Stat3, Cnot8, Ttyh3, Lsm5, Sav1, Ikzf5, Stmn1, Dennd5a, Ran,
Eif5b-ps1, Pan3, Rack1, Msl2, Tmem14c, Mier1, Maf1, Fam76a, Cdkn2c, Rps6, Trak2, Pcbp1, Ncapd2, Psma5, Selenof, Zfp36l1, Grn, Rasa3, Rps3a, Cyb561a3, Top1, Zfand6, Syk, Stim1, Mrps12,
Psmd2, Nsmaf, Arhgdib, Srsf5, Psme4, Nop53, Dhrs11, Apoe, Rpl32, Prr14, Sparc, Cnot9, Prkd2, Plac8, Uhrf2, Unc93b1, Ip6k1, Kel, Cul3, Med24, Mfge8, Triobp, Ca2, Ppp1r18, Rpl39,
Atosb, Prr13, Wbp2, Ucp2, Ccdc47, Ybx1, Hspa8, Cxcl12, Ndufaf3, Ppp1cc, Rac1, Ybx3, Cd74, L3mbtl2, Tnpo3, Eln, Myadm, Vdac2, Sumo3, Macroh2a1, Cdk1, Fen1, Itpa, Rnf10, Copb2,
Copz1, Ube2j2, Ctbp1, Bnip3l, Septin9, Alad, RGD1563521, Stk10, Uba2, Rnaset2, Hexa, Tspan3, Fcna, Acyp1, Ctsz, Ss18, Txn1, Cavin3, Actl6a, Gmfg, Ypel4, Calm3, Mybl2, Pnp, Akr1a1,
Rps11, Minpp1, Son, Btg2, Fos, Serf2, Lyl1, Ostf1, Serbp1, Ptp4a3, Ndufb8, Rpl12, Pik3cd, Smap2, Cnpy3, Hmgn3, Copa, Zfp219, Rbm10, Eif3g, Plcg1, Nedd4l, Fam89b, Arid2, Tcof1,
Cfl1, Clk4, Lcp1, Kifc1, Tagln, LOC685548, Nudt16l1, Spop, Ltbp4, Secisbp2l, Raly, Rpl10a, Ece1, Rnasel, Gnb1, Pip4k2a, Wdr1, Eef1b2, Tpt1, Rps17, Scamp4, Myh9, Tln1, Btf3, Dek,
Gpsm3, Atp5f1a, Arap1, Hck, Cd37, Rbm39, Nr1h2, Gars1, Prdx2, Coa5, Abcb10, Dnase1l3, C1qb, Zeb1, Rcor1, Lsm14a, Gypc, Guk1, Alas2, Diaph1, Mmp14, Rnf7, Arhgap11a, Ctss, Col4a1,
Atp5mc3, Rnps1, Hspa5, Etnk1, Pdia3, LOC366772, Cd53, Fam120a, Sae1, Arhgef3, Cmtr1, Irf2bpl, Gga3, Fbxw11, Notch2, C1qa, Sdhb, Pacc1, Il16, Fbln5, Hmbs, Rpsa, Pts, Wdr83os, Lamp1,
Kmt5a, Akap17a, Ccna2, Rps10, Tfrc, Hk1, Tmpo, Ly86, Sf3b2, Flna, Urod, Emc10, Dot1l, Sike1, Slpi, Hp1bp3, Atp5f1c, Akt1, Cib1, Anp32e, Nap1l4, Mrpl9, Rere, Sh3bgrl3, Tcf4,
Tmcc2, Ckap5, LOC120102456, B3GNT1, Cdh1, Fmnl1, Swi5, Sert1, Eif2s1, Jak3, Racgap1, Ppp3ca, Ier2, Hectd1, Glul, Prpf38b, Tubb4b, Ywhah, Phb2, Usp7
